CPC001 HA1E 24H-estradiol valerate-10.0
Homo sapiens, Enrichr library LINCS L1000 Chem Pert

Set type: genes differentially expressed after treatment with a drug or compound
Resource: https://clue.io/

Up-regulated or higher (107):
UBR7, NFKBIB, CYP2E1, TXNRD1, CHRNA2, NPHS1, ABAT, KPNB1, CA3, HSPA13, PAX4, CPD, CHAC1, PRR16, CCND2, DECR2, CYP1A2, IL6ST, IMPG1, PRKG1, AHCYL2, DYNLT3, ABI2, ITSN2, PTMA,
IGHMBP2, CBX8, ITGB1BP1, PLCE1, MEAK7, PGRMC1, MLEC, C2orf68, TNFRSF9, AHR, LINC00312, FSD1, SNX11, CYTH1, ARID4B, EPHX2, PTPN21, PRPF18, NT5C, KDM4A, IER3, KPNA6, IL16, CEP76, KDM5B,
NUDT9, SPICE1, CDC42, TAPBPL, PAIP1, C2CD2L, HES1, MVB12B, TCEAL4, H2BC8, CAST, EXOSC4, ABCA1, APLNR, DENND3, SNAP25, INO80B, BRD3OS, LEPR, NPHS2, CD320, LMX1B, IDS, SNTB2, CELF2,
OSBPL7, YME1L1, RNF167, TAFAZZIN, PCBD1, ZNF365, CALM1, MAP3K12, MAPKBP1, CTNNAL1, GATA3, DNMT1, SYNRG, CDH3, LAMP2, SIGLEC8, ST6GAL1, RBKS, CACYBP, TJAP1, MSX1, PSG3, NTRK1, DPF2, ZNF362,
CDC42EP1, NR4A2, FLNA, ITGA2B, SEC61A2, MPZL1, ITGA4

Down-regulated or lower (90):
ACRV1, ADCY2, ADSL, ADSS2, AFF1, AKR1C1, AP1M2, AP1S1, AP1S2, APRT, ARHGAP35, ARPP19, ASMTL-AS1, ASPH, ATP5MJ, ATP8A1, ATRX, B4GALT7, B9D2, BBIP1, BBX, BCLAF1, BCR, BEX4, BMP15,
BTC, C10orf95, CACNG5, CAPRIN2, CASP1, CCHCR1, CCNC, CD55, CDC14B, CDK5RAP3, CELSR3, CEP72, CFLAR, CLDN7, CNOT3, CNOT8, COL11A2, CSNK2A1, CSPG4, DHRS2, DICER1, DKK3, DNAL4, DNASE2, DOCK6,
DPT, DPYD, DR1, E2F4, EHD1, EPB41L1, ERBIN, ERG, ESS2, FBL, FDPS, GJB3, GRM4, GTF2E2, GULP1, H3C11, HLF, HLTF, HSBP1, ICAM1, IDH2, IGFBP2, KIF5C, KXD1, MFNG,
MPIG6B, NEDD4L, NOP14-AS1, NPFFR1, NPR2, NTRK2, PPIB, PPID, PTPRC, PVR, RALGDS, RETREG2, REX1BD, RFC2, TCOF1
